Markers Of Central Glial Substance In Myelencephalon PMID22996553
Homo sapiens, Enrichr library HDSigDB Human 2021

Study: PMID:22996553
Set type: gene signatures collected for Huntington's disease research
Resource: https://www.hdinhd.org/

Genes (1098):
ZDHHC23, KITLG, CD99, RDH10, TRIM6, ENKD1, ADGB, ACTL6A, DAPK1, RBM43, IFT88, SLC7A11, DIAPH3, CEP126, PGM5, SCGB2A1, KIF27, C1QTNF6, TTC21A, DNAAF11, FZD6, RPS6KA5, CEP164, EYA4, TSGA10,
RAB36, METRN, ECRG4, GBP2, ARHGAP4, SCN9A, GBP5, TXLNB, EXPH5, APOM, CHST15, S1PR3, C4B, FAM25G, CATSPERD, PAGR1, CFAP126, CFAP298, CFAP100, C4B_2, DEUP1, DNAH3, SLC23A1, PRDM8, C4A,
CEP83, KCNMB2, CCDC33, LRRC37A2, PAMR1, KATNA1, TMC4, SPACA9, SMOC1, DNAJB13, COL16A1, RHPN2, FOLR3, GTF2IRD2B, MAK, KIF19, MYLK3, DCDC2, CCDC138, CFAP46, SPATS1, ANXA2R, NEDD1, ERICH6, NDNF,
BBOF1, CDHR3, MINDY4, CFAP61, MSI2, SLC47A2, SNAPC1, TEKT2, IFT74, LRRIQ1, NTS, TCF7L2, P2RY1, INHBA, CELSR1, DNAI1, SRL, NWD1, PALMD, SPATA4, VANGL1, TMEM232, TMEM220, CPVL, AGBL2,
DZANK1, IQCK, MLC1, MAMDC2, HAGHL, SLC6A16, SLC39A12, DENND2B, FLNC, DYNC2I2, LPAR4, COL28A1, IFT56, RS1, FBXW10, LOXL4, SYNGAP1, CREB3L4, RASEF, RNF32, DYNC2I1, CAB39L, ATG9B, COL8A1, RLN2,
MARCHF10, TNC, TMEM47, CCDC74B, VWA3B, TDRP, RFC5, CPNE2, ZMYND12, DNALI1, CCDC121, SLC24A1, FOXP2, CFAP58, ITGB5, ELF4, MORN3, COL6A2, TMEM190, POFUT2, LRRC18, ANKMY1, ANKRD26, CHST6, ABCA1,
ODF2, WDR27, LPAR3, STOX1, SPAG17, ENTPD7, ALMS1, DYNLT1, TGIF1, RSPH1, HOXA2, PTPN21, DNAI3, IFT54, CEP95, ANKRD31, TPTE2, DNAAF1, FBXO15, GPX8, ROPN1L, MOK, CCDC190, NXF2, EMX2OS,
MORN2, FANCC, ATXN7L1, RIIAD1, UBXN11, ST8SIA1, PRSS45P, ICA1L, MLF1, SPAG8, RPGR, ASB14, TMPRSS5, PPP1R16A, NADK2, STEAP3, MSTN, MPDZ, CCDC89, AGR3, RBM4B, DNAAF10, DRC5, CFAP45, FHL1,
SYT16, DAP, AK9, VANGL2, MFAP4, MYO15B, RSPH14, RGS22, STON2, MMP14, SPA17, BTC, PYROXD2, SPICE1, CCNO, SERPINA3, KCNRG, PROCA1, EHBP1L1, ANTXR1, EMP1, PER2, RSPH10B2, VWA5B1, TNFRSF11B,
LY6G6D, RPRML, FZD3, DNAH9, AEBP1, FAM25C, CNTRL, CEP162, MFRP, LTF, MATN2, EFHB, DNAH6, SNCAIP, CFC1, KIF4B, ABHD15, SOD3, FAM227B, DUSP18, CCDC60, CACNG6, LRRC74B, CCDC39, WEE1,
MAT1A, SPATA6, NTF3, VIM, CNTN3, DUSP14, GEM, NANOGP8, IFNLR1, CYS1, MRE11, SELENBP1, CC2D2A, KIF6, PDGFC, OR12D1, ZC2HC1C, IQUB, CSGALNACT1, BMPR1B, IQCN, LRTOMT, GPR135, CEP41, TCF7L1,
GRAMD2A, TMEM67, KIF24, IRF3, CNPY4, CLEC18B, EFHC2, COL1A1, NTN1, BBS5, LOXL1, SPAG6, COL22A1, ITGB3, GRTP1, FGD3, CLHC1, PCED1B, PPIL6, TNFRSF19, SLC28A3, RARRES2, C1R, PGR, UHRF1,
RGS9, SLC51A, GBP3, RAB11FIP1, PTPN3, TOM1L1, DNPH1, COL4A6, DNAAF19, DRC2, IFT172, CP, RNASE4, STK36, SPAG16, COL5A1, IQCH, METTL27, STK33, CCNA2, MYB, EFCAB6, PASK, SPATA6L, PDIA5,
LRRC37B, LYPD1, TNFRSF10C, RILPL2, SULT1C3, KANSL1L, CFAP157, IL5RA, SERPING1, FAS, SCGB2A2, BBOX1, TTLL3, ADIG, COL15A1, KATNAL2, DNAAF8, ITGB4, RFX2, SYNE1, DYNC2LI1, ZMAT1, TBL1Y, NEK5, GDPD2,
PLB1, DNAAF5, MEIS2, INTS6L, ECHDC2, PTPRQ, ID4, FLACC1, CCDC8, NHSL3, CRIP2, GLDC, CFAP74, OR2J1, RSPH10B, SHROOM3, CCDC74A, FAM81B, YBX3, GRAMD2B, ADGRV1, CCN1, TTLL9, GLIS3, DDAH2,
ANKFN1, SRGAP1, ROR2, NPHP1, KCNIP3, NEK10, ZMYND10, TRPC6, NSUN6, PTTG3P, AXDND1, SBSPON, ABCC3, CFAP77, RIBC2, TDRD9, DNAJC25-GNG10, ARMH1, P3H2, TNFRSF25, DRC3, NAF1, MAN1C1, MTMR11, TPPP2,
OXGR1, COL1A2, WWC1, SSPN, ACR, FLNB, BMP6, PTTG1, KIAA2012, ERBB2, RBKS, DCBLD2, HNRNPF, CCDC181, PAX6, DYRK3, TC2N, PLCH1, PTTG2, WWTR1, AGT, GLI2, TMEM138, MYO5B, IFT43,
CMTM3, DRC1, GJA1, FREM1, PLEKHA7, CCL28, SLC16A5, SLC22A4, DLEC1, NLRP14, RHPN2P1, STPG1, ENKUR, EMID1, MYOF, RAVER2, ITGA11, ANXA11, CATSPER3, IFT20, SSBP4, UBXN10, LMNTD1, TGFB2, IFT70A,
PBX4, SNHG10, ODAD3, RASA3, COLEC12, MAML2, SAXO6, DIDO1, KCTD1, CRB2, LRP2BP, CCN2, FSTL1, FAM216B, WDR73, MYO18B, CFAP299, FOLR2, ODAD2, CDKL3, KLHDC9, LRRC34, ANXA1, DPY19L2P1, CFAP263,
IDNK, DRAM1, SMCO2, NXF2B, LCA5L, DYNLRB2, RSPH4A, AMT, AKAP14, SPATA17, TMCO4, DYNLT5, ODAD1, DNAH10, PAXBP1, SVOPL, ADGRA3, MGST1, CHST5, CASP7, CLDN4, EGFEM1P, FABP7, SLC17A8, GMPR,
GALM, SAXO4, CRIP3, CENPK, LRRC23, CCDC146, CUBN, CDKL1, UBQLNL, FSIP1, ARMC2, IGF2BP2, C5AR1, INSL5, IFT140, WDR35, ZFP3, ZNF606, CFAP92, ECM2, KRTCAP3, MIPEP, CFAP300, DNAH2, DYNC2H1,
TMEM107, B3GLCT, PPP1R1B, LEKR1, IK, ACE2, TMEM108, CCDC191, MNS1, GNRH1, EFHC1, WDR31, PGAM2, NID2, CLEC18A, ABCC6, CDK9, MYO7A, PTK7, IL20RA, CFAP251, TTC8, RGS12, ST6GALNAC2, COL5A2,
SULF1, BRCA1, OSCP1, HEATR4, CDNF, STON1, USP40, SGMS2, CAPS2, TOB2, FAM25A, TMEM106A, LCA5, KIAA0825, ZNF516, AKNA, MARVELD2, RBM38, UBE3D, MKS1, NIN, ELN, SLC15A2, OR2J3, RUNX1,
PHYHD1, MAP7D3, MAPK15, TMOD1, TG, CD48, VWA3A, ABI3BP, NHLRC4, CRB1, COL6A1, HIPK1, SPEF2, ACCS, OR12D2, PARD3B, NANOGP1, CCDC17, POGLUT3, SORBS1, EZR, IFT46, TTR, NFE2, EPHX2,
PI16, TRIP6, PLOD2, TRAF5, PSENEN, ENPEP, MT2A, TEX9, CABCOCO1, STK11IP, PAWR, TSPAN6, NFATC1, FBXW10B, HOGA1, SYTL3, EFCAB12, ZNF217, MYO5C, GNG12, CFAP47, IL27RA, TMEM238, HK2, RABL2A,
COQ8B, EFEMP1, CCDC136, TBL1X, DYDC1, KATNIP, ODF2L, FMO3, LTBP3, ACSS3, TNNI3, SATB2, DRD1, MAP3K19, MORN5, CETN2, GFPT2, RBM24, NME7, TPPP3, KCNA5, CSPP1, KLHL41, ABCC4, CCDC88C,
GASK1B, RAD51AP2, CEP128, DNAH7, NNAT, TDRD1, FBXO36, TNFRSF10A, PATL2, MYCBPAP, RUVBL1, TACC2, B9D2, LRATD2, PROSER3, PTGDR, MRAP, ERLIN2, SSUH2, TMEM74, WLS, BOC, SOX9, ZBBX, TP53INP1,
LRRC71, SPATA33, EPPK1, ARX, FZD7, STOML3, CYP39A1, OR2J2, GALNS, HESX1, SRY, DSE, MUC20, CEP112, AHSA2P, NRG4, USP43, GLB1L2, FILIP1, TNFRSF10D, CCDC102A, PARD6B, PHF21B, ERI1, MZF1,
PLPP5, RLN1, RBP1, ALLC, CHEK2, IGFBP2, CFAP144P1, PERP, TRDMT1, TCTN1, CEP89, INTU, PPP1R36, WDR54, MT1X, WNT16, MUSK, LOX, NKX6-1, SPON2, ANKEF1, RALGPS2, PCDHGB8P, DNAI2, CCDC30,
PABIR3, SLC27A6, BCO2, FOXJ1, TTC23L, SPAG1, SLC60A2, RAB40A, SAXO2, ULK4, DNAAF6, PLP2, GABRG1, SLC1A3, ARHGAP18, DHRS3, NR4A3, DDX17, CFAP52, SLC51B, CIMAP3, CFAP57, HHAT, LRRC56, DPY19L2P2,
CCDC15, DERL3, DRC9, EFCAB11, CFAP73, SNTN, SERPINI2, ATP2C2, LRRC46, SYT17, RPE65, ZNF184, CCDC24, ZNF683, CLIC6, DNAH1, BCKDHB, ZFP91, PSTPIP1, PPP1R12B, C5, TMEM231, PLXNB2, CFAP70, MAOB,
PLEKHA5, CFAP53, RPGRIP1L, PARD3, LRGUK, SAPCD1, C1QTNF5, LRRC36, CFAP69, TET1, LTBP1, WDR19, HSPB8, FRMPD2, MSX2, SDK1, CCDC170, TPH1, AK8, DNAAF3, CFTR, BAIAP2L2, NTN5, STXBP4, SAXO1,
CFAP91, H1-8, NOXA1, CIBAR2, MMRN1, LRP11, CSMD3, ZNF23, ACADL, COL5A3, DAW1, MTTP, NEK4, VEPH1, JHY, FOLR1, KCNE5, POU5F1B, MEIG1, DNHD1, AK7, PPM1J, TTC12, MOB1B, LRRC27,
ZFP36L1, SLC16A9, CHST9, COL17A1, TIGD4, LAMA1, DMD, CLEC18C, TRIM56, FBXW9, CCDC81, SLC44A5, PPP2R3B, ARMC3, CCDC148, MYCBP, CNGA4, FAM111A, TRIM34, PLA2G4A, DRC8, MKX, ADAMTS6, NES, NUAK2,
KCNG3, XPNPEP3, TSNAXIP1, TMEM270, CFAP44, KIF4A, ECHDC3, CATIP, UVSSA, TEX26, DNAAF4, MSX1, CFAP43, PRDM5, CD109, VSIG8, CRIP1, CAPSL, PLCE1, MID1, IQGAP2, PFKFB2, SFTPD, B9D1, VWCE,
CEP19, IFT122, SCIN, TEAD1, RFX4, CFC1B, DNAL1, PCSK4, TCF7, NFATC2, DRC4, AK1, MASP1, TMEM120B, DYDC2, PLBD1, FAM151B, CRLF1, HOATZ, TCTN2, LZTFL1, WDR49, NUP62CL, PJVK, POU5F1,
DMKN, ANTXR2, TNFRSF10B, DZIP1L, LRRC43, GPC4, PDLIM3, NR2F1, PLTP, SSBP3, TEKT1, CBY1, CYB5D1, WDR86, BIN3, SLC25A35, ZMYND15, GTF2IRD2, SETD3, FANK1, L3HYPDH, NSMF, PROS1, HEY2, HHIPL2,
GLB1L, BMP3, SLC2A10, EYA1, HKDC1, NXT2, TMEM234, SLAIN2, LRRC37A, B3GNT9, RIOX2, TMEM123, CEBPB, FHAD1, NEB, IGFBP5, DNAI7, DNAH5, PDPN, NEK11, DRC11, CIB1, DNAI4, ANKRD54, SYNC,
PIWIL4, PPP1R42, CFAP206, SFRP4, SAMD15, DNAH12, IFT70B, CNGA3, CCDC13, KIF17, PIH1D2, CSTF3, SMPD2, SOX2, TSTD1, KCNE1, CRISPLD1, OCA2, FAM161A, CFAP184, CIMAP1B, DRC7, SCML2, NEURL1B, WDR90,
NME9, B3GNT5, FBXL13, SYNE2, NSUN7, ANKRD45, RDM1, RRM2, SVEP1, ACKR3, IGF2BP3, CDC14A, DNAJC25, PROK2, PHEX, FOXA1, LOXL3, RSPH9, KDM1B, TFF3, BAIAP3, MZB1, ZFHX2, PON3, SLC47A1,
CIMIP2C, CENPF, BCL2L11, PPL, RAB40AL, CNTLN, IL16, RIBC1, TOGARAM2, DPY19L2, OR52H1, CD36, DNAH11, STON1-GTF2A1L, ANKUB1, ADCY8, SMO, RAD9A, KIF15, RAB40B, CALML4, CIMIP2B, PLEKHA4, ODAD4, FRMPD2B,
CCL5, SNTB1, DRC12, ARL13B, NNMT, KCNJ13, RSPH3, GON7, TMEM218, FBLN5, RGL2, BARX2, CFAP144, KIF9, TPTE, NANOG, RFX3, PACRG, F11R, GAS2L2, ENO4, GBP1, DNAAF2, DPYSL3, GALNT3,
DRC10, PHF5A, RASSF9, TXNIP, TEKT4, LRRC66, TOMT, RP2, ARHGAP39, SNX31, LRRC37A3, SH3PXD2B, E2F7, HNMT, ECT2L, MLIP, ERICH3, KCTD15, CERKL, CD24, RABL2B, TEKT3, HYDIN, TMEM254, TTLL5,
B3GAT2, TTN, RCN1, MDH1B, LRIG3, CFAP54, SINHCAF, ANKRD6, IFT81, GUCY2F, PABPC1L, MDFIC, STPG2, UNC119B, MGP, DOC2A, IL13RA2, SPATA18, TTC29, SULT1C4, CFAP20DC, CXCL16, ZNF474
